Organism: Homo sapiens
Source: Harmonizome dataset Tahoe Therapeutics Tahoe 100M Perturbation Atlas
Set type: drug perturbation
Association: gene-drug perturbation associations by differential expression of gene following drug perturbation
Measurement: gene expression by RNA-seq

Increased expression (100):
AKAP12, SCD, ZFAND3, HERC4, CAMTA1, RICTOR, MCL1, PCBP2, ZCCHC7, KCNMA1, PTK2, MACF1, PPP6R3, AFF3, JMJD1C, RAB7A, CSDE1, TPM3, GBE1, FMNL2, BIRC6, ASH1L, MCTP1, NFAT5, HIVEP2,
ZMYM2, SHANK2, COPA, RBM39, ERC1, TPM2, MKLN1, BRD2, PDE4D, OGA, ACTR3, SETD5, ITPR2, CCNL1, EEF2, TXNRD1, UBE2H, KPNA4, SNX9, ACTN1, YBX3, GSK3B, KTN1, RSF1, PDLIM5,
MED13L, HSP90AB1, EIF4B, CUL3, KDM2A, BNIP3L, TRIO, AFF4, USP34, RB1CC1, PPP1R12A, CAPZA1, TRA2A, CNOT4, SRRM1, SLC4A7, ZFC3H1, ITGB1, FNIP1, PHF21A, NUP58, EXT1, PUM1, PHLDB2, GATAD2B,
AKT3, MLLT10, MMP12, SRGAP1, MSN, ANO6, BCLAF1, TANC2, ARID2, BRD4, KMT2E, RBM25, NBAS, RHEB, NLGN1, PAN3, TBK1, HELZ, FER, SMG1, FOXJ3, NCKAP1, ZNF644, FXR1, RABGEF1

Decreased expression (100):
GAPDH, STAT1, TFPI2, HSPA5, PTMA, EIF2AK2, RAD51B, GRAMD1B, LOC112694756, HSPD1, NCOA7, RPLP1, ZNFX1, PARP14, PLSCR1, VDAC1, RPL12, RPL26, IFIH1, ACTG1, IGF1R, ZC3HAV1, ZNF217, H1-0, RPS8,
NAP1L1, HSP90B1, RIGI, ATP11A, PNPT1, MYL12B, PCLO, RPLP0, UBB, GNAS, OAS3, PMP22, SEMA4B, RPL35A, RACK1, LMAN1, PREPL, RPS24, ADAR, CAVIN1, RIMS2, HSP90AA1, RPS4X, RPL38, HNRNPU,
NFE2L2, CMSS1, RPS27A, YWHAB, PDIA4, HELZ2, RPL34, EIF2S1, PAICS, BSG, RPS29, KCNQ5, STAT2, TRIM56, TPI1, RPS15, TUBB, GSTP1, COPB2, CCND2, RPL32, CLSPN, AHNAK, SRP72, RBL1,
PARP9, BZW1, RNF213, PRKCE, EIF1, PITPNC1, H1-3, HLA-E, POLR2A, KNTC1, CALU, WWOX, CCND1, BRCA1, KLF6, FOXP1, WDHD1, TGIF1, STAT3, ATAD2, RRBP1, CCDC47, ZFR, ANKRD36C, DEK

Gene set: crizotinib_NCI-H23
crizotinib perturbation in NCI-H23 cell line (Tahoe Therapeutics)
